Gene list: CPC008 VCAP 6H-ncgc00229600-01-10.0
Species: Homo sapiens
Database: Enrichr library LINCS L1000 Chem Pert
Set type: genes differentially expressed after treatment with a drug or compound
Resource: https://clue.io/

Up-regulated or higher (15):
AKR1C1 ARHGAP28 C14orf93 CAPRIN1 CCL18 CPD ELAVL4 FAM184A GBE1 ISL1 JPT2 NOTCH1 PLCE1 PPIL2 TNFRSF21

Down-regulated or lower (9):
ANK1 PRR16 NOX1 GUF1 CEP104 HUS1 ZNF232 CD320 GABPB1
